Gene set: pimethixene-7468
Species: Homo sapiens
Database: Harmonizome dataset CMAP Signatures of Differentially Expressed Genes for Small Molecules
Set type: small molecule perturbation
Association: gene-small molecule associations by differential expression of gene following small molecule perturbation
Measurement: gene expression by microarray

Increased expression (98):
MICAL3, ERAP1, IL6R, ARAP1, HIPK2, ACAN, N4BP2L1, CACNA1H, INSIG1, XDH, RHPN1-AS1, ZNF362, SH3BP2, TRIM29, PLXNB1, HS6ST1, USP29, TAF6L, H2BC17, ZBTB48, FMOD, DUSP4, SIRT3, SCN1B, POM121,
KCNN1, GEM, ACTL8, HDAC5, GLRX, SH3GL3, MAFF, SUGP1, INPP5K, TUBA4B, EHD2, SPRY4, ATF3, JUN, IFIT1, CA5BP1, RIPOR1, KRT38, RNF208, LZTS3, HFE, VARS1, RASAL1, RARB, TADA3,
MID1, CDC42EP2, BHLHE40, AQP3, MED28, RBCK1, CRISPLD2, SEMA6A, EGR1, F5, NIPAL2, SLC25A17, SLC46A3, GID4, TMCC2, SGK2, EGFR, TBC1D5, CACNA1I, COL6A1, SYNGR1, ALDOB, SNTA1, WDTC1, RAD54L2,
ISG20, PDGFA, PCDHA5, IRS2, ETV5, IKZF1, NUPR1, SRC, IRF1, RSPH14, CCDC71, PPP1R37, EPOR, VEGFA, RPL10L, LLPH, NAAA, WLS, CHAC1, MAP4, S100A13, STAT5B, ZNF609

Decreased expression (96):
ABCA11P, ABCC4, ACTR8, ACVR2A, ANKZF1, ASTE1, ATP7B, BPHL, C14orf132, C1orf115, CARMIL1, CASZ1, CBR4, CBX8, CCDC88C, CCZ1B, CENPT, COCH, CPOX, CPT2, CYP2J2, DBNDD1, DGCR11, DHRS11, DNMT3A,
DOCK1, DSCAM, ERI3, ERN2, ETAA1, FAM114A2, FAN1, FHIP2B, FUZ, H2AC11, H4C11, H4C4, HMGCL, HTRA1, IRF6, KRT86, LAMB2, LINC00339, MAMLD1, MANSC1, METTL8, MFSD11, MITF, MMP15, MTERF1,
MUL1, NHLRC2, NKX3-2, NMU, NT5C, OBI1, PACS1, PCSK7, PEX12, PGM1, PHC1, PKD2, PPIP5K1, PRPF39, PRR15L, RAB3IL1, RECQL4, RPL13P5, SAXO6, SCML2, SETD1A, SFT2D2, SLC26A6, SLC9A1, SMG1,
SMPD2, SNORA21, SPIDR, STARD13, STK25, SUSD6, SUV39H2, TAB1, TRAPPC14, TRIM25, UNC13B, WDR19, WDR47, XPA, ZBTB39, ZBTB6, ZKSCAN3, ZNF286A, ZNF324, ZNF672, ZNF813
